Organism: Homo sapiens
Source: Harmonizome dataset NIBR DRUG-seq U2OS MoA Box Gene Expression Profiles
Set type: drug perturbation
Association: gene-drug perturbation associations by differential expression of gene following drug perturbation
Measurement: gene expression by RNA-seq

Increased expression (26):
S100A2, RPL18A, RPS15, RPL37A, KRT17, COX8A, MLF2, CRYAB, NDUFA9, S100A6, CD59, MICALL1, COX6B1, GSTP1, KRT18, RPS27, HDGF, TNNT1, CD151, GNG5, MFAP2, RPL18, UCK2, PYCR1, KRT75,
FTL

Decreased expression (22):
DHRS2, EEF1A1, HMGB3, CCT6A, CHORDC1, SENP1, STMN1, PSMG2, RPL6, MAGED1, LAMTOR5, CDKN3, RRM2, TMEM14B, PGK1, RPL23, RPS4X, BNIP3L, RPL32, STAMBP, EBNA1BP2, TPM1

Set: BD-48-ZT65_0.1uM
Dose=0.1uM, (E)-3-(3-chlorophenyl)-N-(2-((1,1-dioxidotetrahydro-2H-thiopyran-4-yl)(methyl)amino)-2-oxoethyl)acrylamide (Novartis, 51003603)
Link: https://pubchem.ncbi.nlm.nih.gov/compound/51003603
